CDK2 knockdown 96h A549
Homo sapiens, Enrichr library L1000 Kinase and GPCR Perturbations

Set type: genes differentially expressed after knockdown, knockout, mutation or overexpression of the named gene
Resource: https://clue.io/

Up-regulated or higher (300):
RBMXL2, KLHL4, NPR1, BIRC3, LPL, GJC2, LUZP1, CTSS, HCLS1, FLT3, ALOX12P2, ADAMTS8, CNTFR, GFRA2, PLAC8, COQ9, PDGFB, WSCD1, TRIM23, HOXA6, MIER2, TBX1, KIF1A, ERN1, MRPL41,
CCT8, PSME2, HHLA1, ACIN1, SNN, CDX1, CRTAC1, BBS9, PRMT2, SORL1, H4C13, NECTIN1, APLP1, TRAPPC13, MED25, PLEKHB1, GUK1, CHRM4, RGS7, OMD, CRTAM, GATA2, ACADM, F9, ANKRD26,
OR7E19P, IGLV6-57, ADGRB1, SSTR4, ZNF334, TRIP11, KCNB2, CFAP44, RAB30, DIO2, DEPDC5, SRRT, POLH, NAA40, PRDM10, LUZP2, OR3A2, MYLK3, ELP6, MUS81, CDK13, SLC2A4, PPP2R5C, ZNF682, NPY4R,
CCDC30, ZNF771, ONECUT1, TTC3, CSNK1E, IKZF1, SPAG11A, RALYL, CDKL5, ABAT, ZC3H14, ZNF225, RPS17, CCNP, RAD50, B3GAT1, VPS52, HYDIN, ZNF586, IRAK3, EPM2A, AKAP13, CANX, HADHB, CACNA1G,
PCDHA2, PDZRN4, PSG9, TSPAN2, VPS45, FAM30A, HS6ST1, MCF2L-AS1, RAPGEF4, IL2RA, STK38, BSPRY, TECTA, RASAL1, TBC1D30, GADD45G, ZFHX2, KCNJ14, MATN1, B3GALT2, PLA2G2E, DRD3, HIF1A, DRD4, NPAP1,
EDA, PRKAG2, GCNT1, FAM193A, JAK3, LAMTOR5, GPR27, GCM1, SMG1, TBC1D22B, DOK2, COL4A6, GDNF, LGALS13, PRR15L, SLCO1C1, PROP1, TCEAL4, EFL1, RPL35A, MEAF6, PRX, GARNL3, OAZ1, CYP39A1,
SIGLEC8, MAGIX, GPR20, GAPDHS, TBCA, PACRG, BICDL1, FGF23, TBX6, S1PR5, PPARA, TTLL5, ZNF589, HTR2C, ZBTB6, SEMA3F, LTF, FAM3A, PON1, OR2F1, THRB, PAK3, GORASP2, TP53BP2, FJX1,
ZNF154, ASMTL-AS1, SPECC1L, FOXD3, MASP1, DOP1A, RIMS2, FKBP14, TAC3, MAP3K13, CHRNA4, RFX3, GABRR1, U2AF1, ECE1, PIK3CD, DPYSL4, JCAD, H3-4, SLAMF8, SCAPER, TP53I11, PRKAR1B, GTPBP1, CRYBG2,
ATF3, B4GALT1, TNS4, ZNF214, ITGA3, PI4KA, LYPLA2, DCAKD, HOXD10, RPL13, CMTR1, ZIM2, GH2, CHAT, C8B, CDADC1, PTPN21, TXLNG, CYP3A43, TBC1D2B, GPT, ZFR, FGFR2, STX6, CPLANE2,
ZNF835, TF, LOC100130741, ZNF84, CYLD, CCDC121, RSPH14, SCN2B, ULK2, MAS1, TAF7L, LOC257152, BTBD7, OR2H2, SLC28A2, AVPR1A, RAX, RNFT1, RARA, EFNB1, GNRH2, DNAJC28, CDH9, ZPR1P1, CX3CR1,
RGS12, RFC1, GNL3LP1, KLHL22, GAB1, LINC00588, TNFSF11, SP100, ZKSCAN5, LY9, SEMA4F, NEU2, DENND2A, BARX1, CACNG3, OXCT2, TMPRSS6, GGTLC2, ITPKA, GPR32, ERICH1, BTN2A3P, TMEM94, SSPN, PSORS1C1,
C1QTNF1, ZNF614, PSG1, SHBG, DTX3, KIF3B, CFHR2, PRKCQ, NEUROD6, RGS6, IFNG, SEMA6A, EXTL1, FOXL1, LOC100130354, SPINK4, ANGPT2, IRX5, LPAR2, COL18A1, EPHA1, VWA7, NXN, ESRRB, LOC441204

Down-regulated or lower (300):
ZGPAT, CASC3, KRR1, MRM1, NEK2, SQSTM1, GMPPA, CARD9, FBXO7, AMN, PSME4, MYF6, DDC, YY1AP1, KPNA2, DDX28, MLST8, ERCC8, QPCTL, CPAP, NUDT7, NEBL, APBB1, TOMM22, UTP25,
STAT2, TCP11L1, MCM10, G6PD, TARBP2, PANK4, RAE1, SENP3, RBMX2, IL36A, CLTB, LIMD1, RANGAP1, METTL13, CDKN2D, PARD3, DEAF1, PPP1R14B, REPIN1, MTRR, PRKRA, RPL29, TMEM209, ADGRF1, ZNF35,
UTP18, ABCF2, PXMP4, ORC5, SNRNP35, YME1L1, CSTF1, CDC23, USP19, UCP3, SURF2, ADAM20, PRRG4, ZDHHC3, HAX1, CDCA3, PRR3, LAMP3, GANAB, NUDT13, IPCEF1, RAB3IL1, KLHDC4, BRD7P3, PCOLCE,
MC3R, THAP11, ARMC8, EEF1E1, EMID1, BCAS3, LDLR, SKIC8, IFNAR2, PTMS, LSM4, RPL32, PNLIP, ZFP64, TJP1, VDAC3, MCMBP, TUBA3C, TINF2, RPS10, IGFALS, QRICH1, NOL10, GAPDH, CATSPERG,
FBXO21, TMEM187, NME1, KRT84, LYZL6, STK11, FTL, RYK, CDK2, CHTOP, PLEKHG6, CPA2, ZSCAN32, RAD54B, SPRED2, ACOX3, KBTBD4, MRPS34, TROAP, SNX29, MAGEB4, SPR, SLC19A2, RPN1, NRCAM,
SPAG7, NHLH1, INTS7, YBX3, NRF1, STYXL1, PSMC3IP, OSGEPL1, FAIM2, TBXAS1, PPIH, MOCS3, ABCB9, OTUD7B, NDUFAF3, BTBD2, CPLX2, MAP3K12, GPATCH3, DTYMK, MSL2, PCBD1, RAB1A, SIRAL2, RNF41,
NFE2L1, ATP2B1, SETD4, TRIM66, RAB32, ACTN2, EIF3M, KCNQ1DN, RRP1B, DNASE1, YOD1, KIF20B, NAA80, TIMELESS, RAB4A, MRPS31, PCIF1, PRKAA1, TAF6L, TCAP, CHRD, CEMP1, YKT6, PRKAG1, ADAM18,
GPA33, NCAPG2, CENPI, GDAP2, SLC49A3, EPN1, NOL11, VPS26C, PARP12, NGDN, ENOX2, RALGAPB, MRPS16, EEF1A1, CCDC9, RPAIN, ARHGAP15, CUTC, POLR3F, NABP2, RPLP0, NUP188, SKP2, TBC1D10B, CDC25B,
GPBP1L1, CEBPB, BUB1, HIVEP3, CFAP70, DEGS1, TNFSF13, PSPC1, FASTK, ARL2BP, PLD1, NUP155, C13ORF41, WDCP, HUNK, TYW2, CYLC1, NUP50, LOC79999, ELK4, PSMB6, SERPINI2, RNH1, NOC2L, LHPP,
CDC25C, HDAC7, TXNL4B, BIRC5, THADA, PPAN, SYNPO2L, RRP1, STEEP1, NDUFA8, ANXA1, ELK1, RPLP1, SPACA1, DYRK1A, AGFG1, ENTPD2, HDAC3, DHRS7, ASPM, ANGEL2, GGTLC1, YARS2, GNG12, LOC399904,
HSPB1, SP3, MUC8, CHRNE, SNRNP40, ACAA2, GATA1, CENPA, NCAPH2, FOXM1, DEPDC1, MAP2K2, GTSE1, SLC7A10, CYTH3, TNPO3, VRK3, OAZ3, PCBP3, MBD5, RLIG1, MECR, RAB3D, IAPP, ANXA4,
MAP7D3, EGR2, BORCS8, GPRC5B, RPS18, PLK4, PRRG2, PPP1R3A, IKZF4, SCN1B, IFI35, TWF1, CCP110, RMND5B, EXTL3, TIMM17A, GART, SCAF11, CSRP1, RDH8, TOGARAM1, SNTB1, FRG1, BRCA2, RPS27
